CRCGN012_HEPG2_24H:F18
Homo sapiens, Harmonizome dataset Carcinogenome Chemical Perturbation Carcinogenicity Signatures

adipamide 1.26 um perturbation at 24 h in HEPG2 (Carcinogenome)

Set type: small molecule perturbation
Association: gene-small molecule perturbation associations by differential expression of gene following small molecule perturbation
Measurement: gene expression by L1000 assay

Increased expression (30):
- PPP1R13B (protein phosphatase 1 regulatory subunit 13B)
- CSK (C-terminal Src kinase)
- PPARG (peroxisome proliferator activated receptor gamma)
- CLPX (caseinolytic mitochondrial matrix peptidase chaperone subunit X)
- BACE2 (beta-secretase 2)
- PEX11A (peroxisomal biogenesis factor 11 alpha)
- SYNE2 (spectrin repeat containing nuclear envelope protein 2)
- MICALL1 (MICAL like 1)
- CBR3 (carbonyl reductase 3)
- STIMATE (STIM activating enhancer)
- AGL (amylo-alpha-1,6-glucosidase and 4-alpha-glucanotransferase)
- DYNLT3 (dynein light chain Tctex-type 3)
- E2F2 (E2F transcription factor 2)
- KCNK1 (potassium two pore domain channel subfamily K member 1)
- NFATC4 (nuclear factor of activated T cells 4)
- MKNK1 (MAPK interacting serine/threonine kinase 1)
- NUDT9 (nudix hydrolase 9)
- ADO (2-aminoethanethiol dioxygenase)
- TIAM1 (TIAM Rac1 associated GEF 1)
- FZD7 (frizzled class receptor 7)
- DENND2D (DENN domain containing 2D)
- JADE2 (jade family PHD finger 2)
- EPN2 (epsin 2)
- RALGDS (ral guanine nucleotide dissociation stimulator)
- ZNF761 (zinc finger protein 761)
- GATA3 (GATA binding protein 3)
- ZNF200 (zinc finger protein 200)
- SIAH2 (siah E3 ubiquitin protein ligase 2)
- ATAD2B (ATPase family AAA domain containing 2B)
- ANO10 (anoctamin 10)

Decreased expression (20):
HSD17B11 CNDP2 TLCD3A YME1L1 IARS2 KDM3A GNAS SLC35F2 ST6GALNAC2 HSPB1 NGRN SPAG4 CHMP4B TXNRD1 CCNB2 PPOX ERC2 SLC7A5 DNAJB6 ARHGAP15
